Organism: Homo sapiens
Source: Enrichr library LINCS L1000 Chem Pert
Set type: genes differentially expressed after treatment with a drug or compound
Resource: https://clue.io/

Up-regulated or higher (89):
- ABLIM1 (actin binding LIM protein 1)
- ADGRF5 (adhesion G protein-coupled receptor F5)
- ALDOA (aldolase, fructose-bisphosphate A)
- ASPN (asporin)
- BAD (BCL2 associated agonist of cell death)
- BSCL2 (BSCL2 lipid droplet biogenesis associated, seipin)
- C1QTNF3 (C1q and TNF related 3)
- CCR2 (C-C motif chemokine receptor 2)
- CD36 (CD36 molecule (CD36 blood group))
- CD93 (CD93 molecule)
- CDC50B (cell division cycle 50 P4-ATPase accessory subunit B)
- CHI3L1 (chitinase 3 like 1)
- CLDN10 (claudin 10)
- COL11A1 (collagen type XI alpha 1 chain)
- COL2A1 (collagen type II alpha 1 chain)
- COL5A2 (collagen type V alpha 2 chain)
- CP (ceruloplasmin)
- CXCL11 (C-X-C motif chemokine ligand 11)
- CXCL9 (C-X-C motif chemokine ligand 9)
- CYP4B1 (cytochrome P450 family 4 subfamily B member 1)
- DNAJC12 (DnaJ heat shock protein family (Hsp40) member C12)
- EGFL6 (EGF like domain multiple 6)
- F12 (coagulation factor XII)
- FKBP1B (FKBP prolyl isomerase 1B)
- FOLR1 (folate receptor alpha)
- FRY (FRY microtubule binding protein)
- GALC (galactosylceramidase)
- GATA3 (GATA binding protein 3)
- GATAD1 (GATA zinc finger domain containing 1)
- GNAS (GNAS complex locus)
- GREM1 (gremlin 1, DAN family BMP antagonist)
- GRIA2 (glutamate ionotropic receptor AMPA type subunit 2)
- GTPBP8 (GTP binding protein 8)
- HLA-DPA1 (major histocompatibility complex, class II, DP alpha 1)
- HLA-DQA1 (major histocompatibility complex, class II, DQ alpha 1)
- HLA-DQB1 (major histocompatibility complex, class II, DQ beta 1)
- HOMER2 (homer scaffold protein 2)
- IGHD (immunoglobulin heavy constant delta)
- IL6R (interleukin 6 receptor)
- INHBA (inhibin subunit beta A)
- ITGBL1 (integrin subunit beta like 1)
- KCND3 (potassium voltage-gated channel subfamily D member 3)
- LY75 (lymphocyte antigen 75)
- LYZ (lysozyme)
- MAOB (monoamine oxidase B)
- MAST4 (microtubule associated serine/threonine kinase family member 4)
- MEF2C (myocyte enhancer factor 2C)
- MT1M (metallothionein 1M)
- MXRA5 (matrix remodeling associated 5)
- MYCN (MYCN proto-oncogene, bHLH transcription factor)
- NCAM1 (neural cell adhesion molecule 1)
- NEBL (nebulette)
- NNMT (nicotinamide N-methyltransferase)
- NOX4 (NADPH oxidase 4)
- NRCAM (neuronal cell adhesion molecule)
- PDLIM3 (PDZ and LIM domain 3)
- PECAM1 (platelet and endothelial cell adhesion molecule 1)
- PERP (p53 apoptosis effector related to PMP22)
- PLAAT4 (phospholipase A and acyltransferase 4)
- PLOD2 (procollagen-lysine,2-oxoglutarate 5-dioxygenase 2)
- POLR1D (RNA polymerase I and III subunit D)
- POSTN (periostin)
- PTPRC (protein tyrosine phosphatase receptor type C)
- QPCT (glutaminyl-peptide cyclotransferase)
- RARRES2 (retinoic acid receptor responder 2)
- RTN1 (reticulon 1)
- SAMSN1 (SAM domain, SH3 domain and nuclear localization signals 1)
- SCD5 (stearoyl-CoA desaturase 5)
- SEL1L3 (SEL1L family member 3)
- SERPING1 (serpin family G member 1)
- SLC37A4 (solute carrier family 37 member 4)
- SNX10 (sorting nexin 10)
- SPOCK1 (SPARC (osteonectin), cwcv and kazal like domains proteoglycan 1)
- SPON1 (spondin 1)
- SPRED2 (sprouty related EVH1 domain containing 2)
- ST6GALNAC5 (ST6 N-acetylgalactosaminide alpha-2,6-sialyltransferase 5)
- STAT1 (signal transducer and activator of transcription 1)
- STC1 (stanniocalcin 1)
- SULF1 (sulfatase 1)
- THY1 (Thy-1 cell surface antigen)
- TMPRSS3 (transmembrane serine protease 3)
- TMSB15A (thymosin beta 15A)
- TP53 (tumor protein p53)
- TRD (T cell receptor delta locus)
- TSPAN7 (tetraspanin 7)
- VWA5A (von Willebrand factor A domain containing 5A)
- WDR7 (WD repeat domain 7)
- XIST (X inactive specific transcript)
- ZMYM2 (zinc finger MYM-type containing 2)

Down-regulated or lower (82):
- LDLR (low density lipoprotein receptor)
- HSPA8 (heat shock protein family A (Hsp70) member 8)
- S100P (S100 calcium binding protein P)
- S100A7 (S100 calcium binding protein A7)
- UGT2B17 (UDP glucuronosyltransferase family 2 member B17)
- MKNK2 (MAPK interacting serine/threonine kinase 2)
- S100A9 (S100 calcium binding protein A9)
- OPN3 (opsin 3)
- TCL1A (TCL1 family AKT coactivator A)
- SORL1 (sortilin related receptor 1)
- PSD3 (pleckstrin and Sec7 domain containing 3)
- FCGBP (Fc gamma binding protein)
- NUP62 (nucleoporin 62)
- SGK1 (serum/glucocorticoid regulated kinase 1)
- MATN2 (matrilin 2)
- CENPF (centromere protein F)
- RPS5 (ribosomal protein S5)
- ARID4B (AT-rich interaction domain 4B)
- SOX4 (SRY-box transcription factor 4)
- IGHM (immunoglobulin heavy constant mu)
- ADO (2-aminoethanethiol dioxygenase)
- IDI1 (isopentenyl-diphosphate delta isomerase 1)
- HSPA6 (heat shock protein family A (Hsp70) member 6)
- DNAJB6 (DnaJ heat shock protein family (Hsp40) member B6)
- LY6D (lymphocyte antigen 6 family member D)
- GABRP (gamma-aminobutyric acid type A receptor subunit pi)
- PI3 (peptidase inhibitor 3)
- LTF (lactotransferrin)
- SPRR1A (small proline rich protein 1A)
- MYC (MYC proto-oncogene, bHLH transcription factor)
- TCN1 (transcobalamin 1)
- NR1H2 (nuclear receptor subfamily 1 group H member 2)
- PKM (pyruvate kinase M1/2)
- ZBTB18 (zinc finger and BTB domain containing 18)
- KRT6B (keratin 6B)
- RGS2 (regulator of G protein signaling 2)
- BHLHE40 (basic helix-loop-helix family member e40)
- CHORDC1 (cysteine and histidine rich domain containing 1)
- TIMM9 (translocase of inner mitochondrial membrane 9)
- KRT81 (keratin 81)
- DDIT4 (DNA damage inducible transcript 4)
- HMGB3 (high mobility group box 3)
- TGFBR2 (transforming growth factor beta receptor 2)
- AREG (amphiregulin)
- EPHA3 (EPH receptor A3)
- BASP1 (brain abundant membrane attached signal protein 1)
- SPRR1B (small proline rich protein 1B)
- TOP2A (DNA topoisomerase II alpha)
- KIF14 (kinesin family member 14)
- MARCKS (myristoylated alanine rich protein kinase C substrate)
- RASSF2 (Ras association domain family member 2)
- CEACAM6 (CEA cell adhesion molecule 6)
- SUV39H1 (SUV39H1 histone lysine methyltransferase)
- PTX3 (pentraxin 3)
- PRKCA (protein kinase C alpha)
- CRELD2 (CRELD disulfide isomerase 2)
- SRPX (sushi repeat containing protein X-linked)
- CD24 (CD24 molecule)
- INSIG1 (insulin induced gene 1)
- IER3 (immediate early response 3)
- CXCL1 (C-X-C motif chemokine ligand 1)
- STIP1 (stress induced phosphoprotein 1)
- IGFBP4 (insulin like growth factor binding protein 4)
- TLE1 (TLE family member 1, transcriptional corepressor)
- PDIA6 (protein disulfide isomerase family A member 6)
- MELK (maternal embryonic leucine zipper kinase)
- NFKBIA (NFKB inhibitor alpha)
- TFF1 (trefoil factor 1)
- XBP1 (X-box binding protein 1)
- CXCL8 (C-X-C motif chemokine ligand 8)
- DDX3Y (DEAD-box helicase 3 Y-linked)
- PCNA (proliferating cell nuclear antigen)
- CALR (calreticulin)
- GEM (GTP binding protein overexpressed in skeletal muscle)
- DNAJB1 (DnaJ heat shock protein family (Hsp40) member B1)
- SLPI (secretory leukocyte peptidase inhibitor)
- ANXA3 (annexin A3)
- CCNA2 (cyclin A2)
- TRIB3 (tribbles pseudokinase 3)
- S100A2 (S100 calcium binding protein A2)
- EFEMP1 (EGF-like fibulin extracellular matrix protein 1)
- SPRY2 (sprouty RTK signaling antagonist 2)

Gene list: LJP007 HCC515 24H-mitoxantrone-10
